AE-95-UU45_1uM
Homo sapiens, Harmonizome dataset NIBR DRUG-seq U2OS MoA Box Gene Expression Profiles

Dose=1uM, Terguride, Prolactin Secretion Inhibitors;5-HT2A Antagonists;5-HT2B Antagonists targeting DRD2, HTR2A, HTR2B, PRL (Novartis, 443951)

Link: https://pubchem.ncbi.nlm.nih.gov/compound/443951
Set type: drug perturbation
Association: gene-drug perturbation associations by differential expression of gene following drug perturbation
Measurement: gene expression by RNA-seq

Increased expression (1514):
UPP1, SLC3A2, VGF, TRIP6, CLIC1, OSER1, STMN4, JUN, MT1E, AEN, ATF4, SERTAD1, ATP6V0B, AIMP2, GADD45A, IER2, TMEM205, CD63, MYC, SYT4, TMBIM6, DDIT3, AVPI1, BEX2, CSRP1,
NANS, PIM3, CSNK2B, NFKBIE, TNFRSF12A, IL32, CREB5, PCID2, MT2A, SNAPC1, IL1A, ARL14, MAP2K3, INSC, ARL14EPL, BAG1, INSL4, MYL12B, GPANK1, RNF181, MYL12A, DUSP12, XBP1, CSRNP1, CXCL8,
RSL24D1, ARF4, MAFF, ATG12, FJX1, PPP3CA, BLVRB, BUD31, RAB3C, NOSIP, TRIM27, CDO1, PPP1R35, PTGS2, TP53RK, MAD2L1BP, RAMP3, PPP1R15A, SNX8, LGALS3, CDPF1, DHRS9, DAGLB, RNASE7, SDSL,
SLC25A21, NR1D1, GOLGA7B, CEBPB, DUSP2, NUPR1, RP9, TUFT1, RACK1, NOP16, HGS, YIF1A, EREG, TAGLN3, CCND2, NFKB2, SELENOS, NR4A3, DNTTIP1, IL11, PITHD1, ZNF655, PHC2, TBCC, CYSTM1,
EMC9, SYP, CLVS1, CUTA, RBM42, LHFPL3, RHOB, USP36, CARD19, METTL22, IL18, BCL2L12, GALE, TIMP1, EXOSC4, SLC1A5, POLR3C, CA3, TMEM14C, ZNRD2, ARC, ERCC1, AREG, EIF6, PSME2,
JMJD6, AUP1, ERVK3-1, MCL1, PDLIM4, HLA-E, EMC6, RNASEH2A, PI4K2A, ANXA1, SLC6A17, FGFR1, ARPC5L, ZFAND3, TRAF1, TRAF4, FRMD6, ZFAND2A, NOL4, NAT9, NAB2, LETM2, SCAND1, LEPROTL1, RAB32,
RBM4, SQSTM1, FLNC, TENT5B, ZNF581, GCNA, PRMT8, ZMAT5, KLRC3, TXNIP, EGR4, HES7, UBALD2, STK40, PSMD4, TMEM198, PTRH2, ARRDC4, STXBP5L, PDRG1, OCIAD2, YPEL4, ARFGAP1, CHAC1, SERP1,
ANKRD54, TFE3, EMC3, MSRB2, NOL7, RHBDD3, RELB, EGR2, SCRT1, PNO1, ISG20, TNFRSF10B, MAP1LC3B, NXT1, TOMM34, TNFAIP8L2-SCNM1, PSMD14, PHF21B, ZNF410, CREB3L4, PMAIP1, TRAPPC4, FOSL1, JOSD1, MCFD2,
SLC35G2, KCNG1, SCAF1, FOSL2, RERGL, UTP3, RAB13, DRAP1, SRP19, TXNL4B, HERPUD1, LY6K, ASB1, PELO, GPN2, TRPV2, EIF5, ATG3, TAF1D, ETV5, SAR1A, PSMC2, NTMT1, PTPN1, TXNDC17,
FRG2C, DPM1, GABARAPL1, CSDC2, ETV4, C6orf58, PER1, ETF1, AK2, CHLSN, EPHA2, RNASEK, GDAP1L1, MPC2, ARID5A, RPAIN, C1orf50, ARF6, MRPL36, TPM2, CNIH4, CYLD, OGA, RPL26, CLU,
CDC42EP1, CFAP20, COL20A1, SF3A3, NFATC1, POLR1D, MED8, CAMKV, LDLR, SDC4, PLEC, MAFK, SF3B5, BCL10, PEA15, TEX10, RHBDD2, PCMT1, EIF2B2, PTPRN, TCERG1L, KCMF1, SAP30, TMEM14B, RFXANK,
PTX3, NOTCH2NLC, HMGCS1, MRPL13, IFRD1, EFHD2, PQBP1, HTATIP2, RNASE1, STX5, SNAPC2, E2F4, SLC30A1, IL6, ZNF622, CIB1, LINC02210-CRHR1, KRCC1, UBXN1, PSMC4, PHLDA2, POMP, NUDT5, IFT43, GLRX3,
EIF3K, BYSL, FAM110A, PDLIM2, MAP1LC3B2, SLC2A3, TNFAIP3, PLA2G4C, RASGRF1, ACADVL, LIN37, CHTOP, YY1AP1, MAFG, TTC9B, SEC61G, IFT57, LBHD1, TOX4, LAMB3, PPY, CNOT10, HACD1, SYNE1, DRC2,
IRF2BP2, ZNF540, SCG2, UFD1, PSMD8, PFDN2, PRDX5, UBE2D3, ILK, ING1, RIC8A, HSD17B8, MAP7D1, SLC9D1, MS4A4A, TNFRSF9, MAP3K14, ENKD1, TFPT, NSMCE2, PPP1R10, REEP5, CALCB, NHS, BHLHE40,
EMD, TBL2, PSMD7, OPTN, TMSB10, DCP1A, PYCR1, MMP19, DCTN5, TRNP1, RNF114, CAMK2N2, EGFL7, HLA-F, GLIPR1, TRA2B, PSMA5, TMEM151B, CPLX1, RBM5, COPS5, CIAO2B, C11orf96, MPV17, GMNN,
MRPS30, FRG1, SLC6A8, HCN1, DDIT4, BIRC3, NEURL3, ATG101, IL23A, GDPD5, SPSB2, CSKMT, EGFLAM, C8orf76, PLK3, PIH1D1, TRIM47, ITGA7, BRF2, TRIM35, TRIM9, UTP4, RAB5IF, BLVRA, DYRK4,
RPL12, UNC13D, RPP25L, SEC23B, TRIML2, MAOA, EIF3M, COX19, UQCRFS1, CDK7, SLC25A25, UBQLN1, VEGFA, RAD54L2, TRIB3, VASP, CYTH4, FOXJ2, POLR2C, RPL36AL, PPM1J, RFPL4AL1, TXNL1, TSC22D4, CHMP1B,
SPHK1, NFKBIA, ZC3H14, EIF1, SCAF11, KHDRBS3, BBC3, PROX1, SAT2, OSBP2, NAF1, DNAJB2, C14orf119, YBX3, PABPC1L, LIPH, EBNA1BP2, ARID4B, COL5A3, RELL2, ATP5IF1, CTNNAL1, C1orf54, RND3, ZNF222,
ENO3, DPF2, TRIM11, ZNF7, DHX34, N4BP3, NDUFAF2, GTF2A2, OSGIN1, SARNP, WDR45, SAP18, TMEM179B, BAK1, RIPK2, PSCA, PPP1R18, ZFP30, PTHLH, ZNF697, HLA-A, IRF3, DNAJB5, PTPRH, AAMDC,
ODR4, DCUN1D5, ZNF582, EXOSC1, UBE2D2, CD274, TMEM200A, FAM53C, KDM7A, LURAP1L, ORMDL2, SLC4A4, TAF9, BBS7, ZNF526, CCDC137, NFIL3, GGNBP2, SLC35F6, PLAAT1, CNN1, SEMA4A, MBD1, RRP12, RANGAP1,
YWHAB, KRT7, ZSWIM5, EDF1, MRPS31, NT5C, SLC35F2, MAPRE3, RFPL4A, IGSF9B, NAA50, PITX1, DDX56, SLC38A1, ZNF79, BTG3, PCNA, ORC5, YME1L1, CHIC2, GPR3, ARHGEF2, CCDC50, KIAA0408, CITED1,
SNRPA, PIP5K1A, MAPK8IP2, TSPYL2, MED15, DOK1, DCAF10, TIMM9, CCDC174, OVGP1, LRRC59, RRP8, ABCB1, MTLN, PITPNM1, RAB39B, RNF39, TSC22D3, SYT5, NFKB1, POLR3D, CEBPG, GRSF1, UNC13A, EXOSC8,
TIMMDC1, MPLKIP, TUBA3D, SEC14L2, RPS27, PSENEN, YAE1, FXR2, C12orf75, EXOSC3, NME7, PIGBOS1, TMEM200C, GOSR2, STX3, ATP6V1D, ZNF425, ABHD2, LGALS8, TSPAN2, RRP9, DHRS7B, RPL38, NAB1, TSSC4,
MID1IP1, BMP2, ABCG2, LSR, SHC1, PPP2R5B, GOLGA2, FANCE, KCNN4, ERRFI1, ZNF473, MNAT1, ZSWIM8, BUD23, DESI2, ITGAX, EML2, PSMB3, RAB11FIP3, WRAP53, HSD17B10, AKIRIN1, BTG1, MANF, ZKSCAN5,
NOP58, TOE1, EIF1AD, EWSR1, CTNNBL1, BRIX1, ZNF598, ZBED8L, HLA-B, YIPF5, METTL18, ACTR1B, RNF115, GNL1, ECD, IL24, CGRRF1, HM13, ISL2, SLCO1B1, BCDIN3D, UTP14A, ANKHD1-EIF4EBP3, DDAH2, CSNK1E,
FCHSD1, METRNL, PPM1E, MEF2D, CBARP, SMOX, DHX16, ZNF283, RUNDC3A, KLF10, RAET1L, DENND2C, TGIF1, MT1H, EID2, CYP39A1, YTHDF2, NMNAT2, ARL9, SLC39A14, HSPA9, ZNF44, HSPB8, NR2C2AP, TLCD1,
ALKBH2, IRX4, SPCS1, MRPL47, NBPF26, NOXA1, PSMD6, TBC1D10A, MRPL32, TSLP, SLC7A11, NGF, SEC24C, ADAMTS16, GAL3ST1, ZNF566, PHF24, GTF2H2, ZMYM5, CMC1, ATF3, CDC6, TANK, ZNF593, RAB11FIP5,
MARK3, GPS2, RAB9A, SMIM14, ARL16, NUDC, OTUD5, YPEL5, ZSCAN21, DOK5, HDAC9, ORMDL3, SLC16A9, PSMB9, TSC22D1, TAF13, EIF3G, DDX10, STK17A, PHF23, ZNF296, SWI5, FAM219B, PINX1, ARG2,
BAIAP2, NDUFA6, NR4A1, KCTD11, PFDN6, DNAJB9, PRR20G, FSD1L, CORO7-PAM16, PREB, ADPRHL1, PCK2, C12orf60, SELENOK, DUSP11, MOB2, EMC8, LINS1, DNAJC1, SLC6A13, OLIG2, SLC1A4, SESN2, ZFP41, MMADHC,
FEM1C, ARID4A, RIPPLY2, TMEM38A, HMCES, MRPL33, NASP, RNMT, CYCS, SUPT20H, DUS4L, ERC2, RNF113A, NKIRAS1, POLR2G, GTPBP2, ARHGAP20, BDNF, EIF2B3, SPX, MED30, C6orf89, RNF126, CCDC181, RMND1,
SACK1G, NSUN6, ZPR1, KCNAB2, NOP2, DYRK3, TWNK, ZNF529, FIP1L1, RGS10, ABHD16A, DMBT1, SDHAF1, PNPLA2, ATP5MC3, EFCAB12, PHF1, OAF, FKBP9, THUMPD2, RPL10L, RNF25, GOLGB1, UROS, ZFYVE27,
TMEM39A, RBM39, WHAMM, TM4SF1, RBCK1, METTL23, PPIF, NAIF1, ZNF547, DNAH17, RRAS, LRCH2, FKBPL, ZNF787, MOAP1, CAMTA2, RIOK2, DNAJC6, SH3RF2, MRPL58, ZNF316, MLF1, UTP18, STK17B, DNAJC12,
PLCD3, JMJD4, MAGEA1, NOC3L, MSX2, WDR74, PIGH, SPATA2L, TARDBP, MPP2, DNAJA3, AOC2, DHRS7, CALN1, NRIP3, EIF1B, TGIF2, MASTL, PMPCB, PLEKHO1, CHMP4B, TRAPPC3, SGTB, SLC22A4, GCAT,
SELENOM, RMC1, DMTF1, HSPA14, PPP1R42, GDI1, C11orf24, P4HTM, ASF1A, ARID3B, HEY1, SMARCD3, XAGE5, KLF15, SS18L1, POP7, DTL, DNTTIP2, PPP4R4, VXN, KCTD5, SYN1, AKIRIN2, TMEM190, TMEM225B,
ZYX, MXD1, ALOXE3, STRN4, CHGB, C12orf42, HDIP1, CDR2L, FAHD2B, SYVN1, ARHGAP10, SCN3B, LRWD1, SSR3, GTF2F1, MTMR14, SOBP, EBF3, ZBTB35, RALA, NOTCH2, TUBA3E, BMS1, DAXX, RPL37,
TOX3, DIAPH1, PCSK2, DDX50, LMNA, BET1, PRDM11, FGFRL1, EEF1B2, XPA, ZC3H12A, BFAR, ARVCF, ASPHD1, BCAS2, ABCG1, RUNX3, CT83, SAMD8, ACTN2, ZNF256, STC2, METTL5, ZNF267, JAGN1,
SMPD3, GPRC5C, CD163L1, PIP4P1, ADGRB2, CMC2, ARL4D, NDRG1, SMAP2, CEP95, FSCN1, NKX6-1, ORC6, RPS6KB2, UBE2B, SLC16A6, FOS, SPNS1, C1orf52, HIF1A, RSRC2, APOBEC3B, BCL11B, MRPL21, COL12A1,
KDM6B, MRM1, FGF13, RHOC, IKBKE, ASNS, CEP76, RWDD2A, NDEL1, CCNH, SLC10A3, TSLIG2, SPNS2, ZNF461, NELFE, BICDL1, GGA1, DECR1, FAHD2A, DMAP1, CACNB1, PRKAB2, ARID5B, DNAAF2, ZNF778,
HPCAL4, ADM, AJUBA, PSPC1, ZMIZ2, BCL3, XAGE1A, ZNF274, NFKBIB, NEDD4L, ZNF570, SPAG9, TXNDC9, SNAP29, BBS12, ACOX2, ITPKC, MDH1, TAX1BP1, MIMS1, TIAL1, PKIG, ZNF133, SPRED3, PDCD11,
TMEM214, ZNF184, BCL2L2, TBKBP1, STYXL1, CASP8, HOXA11, FAM107B, SBDS, PXK, RGS20, CCNB1IP1, CDC34, RASSF1, MAD2L2, CA2, NPPB, PRPF38A, ZNF699, EIF4A2, TSG101, FAF1, NDUFB8, LUZP1, NCDN,
PSMB1, ZSCAN26, ATP1A4, COA6, WDR25, ZNF239, CDC14A, SH2D5, NKIRAS2, EIF2B4, ULBP2, ARHGAP26, CSTA, ZNF790, DNAH14, LSM1, KCNC1, TCF21, ZNF571, PFN1, RDH11, NPFFR2, INPP1, ZNF442, ZNF557,
WHRN, IFNGR2, UBTD1, GSTO1, ZNF383, WHR1, WDR75, NOAZFP, NFKBIL1, SLC25A38, MITD1, SEC11C, SLC44A3, ZNF773, RLF, M6PR, SLC33A1, SCRN1, ZNF416, UVRAG, FAHD1, NPIPA2, UROD, ZNF846, TM2D1,
GOLT1A, BCAS3, AP4B1, NOC4L, CCDC47, WWP2, SDK2, SLC25A28, FOXO4, ATP8B3, IGSF11, CCN2, CHD6, UST, AAK1, ARCN1, TKTL1, PDLIM5, ANKRD42, FAM86B2, ETS1, KPNA2, MUS81, PARP6, ITGA5,
STAT5B, PVR, EIF2S1, FOSB, AP3D1, RIMS2, ZNF597, GART, TRIM44, LYST, CSTF1, WDR26, PLXNA3, MYOM1, CHURC1-FNTB, ENDOV, YIPF6, UCK2, ZNF583, WDR83, LTO1, SMURF1, RTKN2, MTX2, TTC23,
SHARPIN, PPP1R2, MDP1, RANGRF, DNAJC25, RAB11A, ZBTB10, CHST11, TUBA4A, VTA1, STK10, CRY1, ADGRE5, SLC43A3, TTC19, CHD4, PDLIM3, MFSD12, GNL2, GSTP1, CD47, MT1X, PXDC1, TSLIG3C, TPX2,
MICALL2, RC3H1, HSPA5, PISD, MED10, SSBP1, TFEB, CATSPER1, ARRDC3, UBE2M, NOL6, PAM16, SLC9A5, PTGFR, C6orf47, MAMLD1, SLC50A1, NOL4L, ITGAM, NR0B1, ZNF568, BNIP3, ZNF420, MYO1E, PSMA7,
COPA, CFAP36, C6orf52, ALG2, CFAP300, SLC2A14, GALK2, C11orf98, CTDP1, CSNK1D, ZNF3, ABCA13, SNRNP48, NMRK1, FOXO3B, ZNF12, CHCHD7, YTHDF1, HIVEP2, FAM241A, IP6K1, WDR41, ANKLE2, CHGA, HPS4,
WTIP, RTCB, CFAP298, ZNF304, ZNF223, ADNP2, ARMCX2, ZNF155, HLA-G, COPS3, NFATC2, RNF121, AMFR, PA2G4, NGDN, RHBDF1, SYT1, KRT18, TBC1D22A, PARD3, ARMCX5, FBXO7, RNF10, PTCD1, DPH3,
NUDT21, ANKRD13B, PDPR, ADRM1, SNU13, NDUFAF4, USP39, ZNF398, FST, LHX5, ADAMTS9, MYO5B, VGLL3, TJAP1, STEAP1, ZNF569, DVL1, TFB2M, ZNF444, DACT3, PINLYP, REL, CEBPZ, MOGAT1, CDKN2AIP,
WDR27, ZNF433, RSL1D1, FAM131B, B3GAT1, LRR1, KIAA1586, ZUP1, PLEKHM2, MAPK8IP1, CD82, OVCA2, FOXO1, PBDC1, OGT, FRG2, NAT8, MTRF1L, PLSCR1, ATP6V1G1, PEX39, NIPAL4, NSMCE3, COMMD5, DNMT3A,
IDH3A, OGFOD1, NAA20, AUNIP, TULP3, ZNF703, GTF2H4, NFASC, ZFP36, MRPL35, PPP1R12C, SLC25A45, ROPN1B, GTSF1, TTLL7, COL17A1, XRCC4, LOC102724023, NFE2L2, AFF4, NGFR, SNRPD2, NDUFS1, BTN2A2, DCDC2C,
HCCS, PGBD5, DCAF5, MERTK, ATP6V0A2, ZNF669, SLC35E4, IGF2R, BEGAIN, CRABP2, BHLHE41, MRPS17, SLC7A8, ZNF331, CD164, LPXN, DNAJB11, EDC3, DHRS11, RANBP2, LCLAT1, DDX19B, FURIN, TBC1D10B, ZHX1-C8orf76,
ZNF609, CSAG3, SIRT4, RFX3, POLR3A, ETNK1, CELSR3, ZNF441, BLZF1, PET100, ING3, C11orf58, B3GNT5, PRKAB1, ZNF227, FBXO8, C21orf91, CERS6, COPE, MNT, POLG2, HSCB, SF3B6, GON7, CNTROB,
DVL2, SIX1, TLE3, CYP4F11, NAGS, NATD1, EXO5, PRPSAP2, PPARG, PPP1R1C, FN1, ALS2, ZNF691, ACHE, UBE2E1, AHCYL1, ID4, NVL, IFFO1, RAPH1, SDE2, XKR6, ZIM3, ARIH1, ROBO3,
PAWR, SLC26A6, CMC4, RLIM, COLQ, TMEM115, PLIN2, FOXC1, ZNF574, INAFM2, GNL3, AFTPH, STXBP6, ADAMTS6, ZNF211, LACTB2, LDB2, DPM2, ZFAND6, BRD1, PSEN1, GRPEL2, ACKR4, SLC39A7, ZNF10,
ZFAND5, WDR12, TMEM134, FAM24B, CLSTN1, DNAJC2, VSTM1, SAP30BP, TMTC1, NTRK3, TNPO2, SRFBP1, BIVM-ERCC5, ITPR2, RAMACL, YIPF4, WBP2, PSMA3, UFSP1, SETX, SCAF4, IPPK, AP5Z1, ZNF343, QTRT2,
OTUD7B, ZNF629, RAPGEF2, NFU1, PLEKHH1, GPX4, NPAS2, RPS6KA1, FXYD2, TATDN1, CPEB2, FBXO22, VCPKMT, ABL2, DPH2, PANK2, TOB2, EDC4, THOC5, MSX1, AXL, ZNF134, MRPL39, IP6K2, NDUFAF1,
PES1, UBALD1, DLGAP3, FOXD1, USP3, FAM241B, TNIP1, NPIPB15, R3HCC1L, ZFP36L1, CYB5R1, LNX2, RAB5A, ZNHIT2, FLOT1, ERO1B, AKAP17A, DCAF13, WDR53, CFAP58, FGFR3, MCTS1, NT5C2, GABRG2, NDFIP2,
KCNMB3, CRK, INTS12, SHB, SYNPO, TOR1AIP2, JAG1, SYNJ2, ZNF710, RGS2, ASGR1, CACNA1C, GRTP1, CHURC1, ZNF75A, PLRG1, PSMG1, USP49, SRPRB, PLEKHM1, SLC75A1, PSMA6, AMOT, TLK2, RPL4,
MCCC1, TFG, TMEM33, WWTR1, STX16, THSD1, ZNF250, CNBP, NUMB, RPP38, KIAA1217, NEBL, MAPKAPK5, SUCO, CLTB, OLFM1, TUBB2A, KCNH8, AP3B2, TMEM150A, PLGRKT, SLC31A1, ACAP1, EGR1, NOP10,
WIPF3, MRPS18C, ZKSCAN4, CCDC28B, TMEM86A, SAMD4A, SKIL, TRPT1, TRAIP, PPIB, TMF1, TCN2, ZSCAN12, SLC9A8

Decreased expression (1563):
TUBB, PRDX1, TMSB4X, CRYAB, PDLIM1, BIRC5, HSPA8, TGM2, KRT81, HSPA1A, RRM2, SUMO2, PCBD1, PTRHD1, RPL27A, GSDMD, TPM1, NTHL1, PSMB5, ERG28, SMARCB1, KRT75, LOXL1, EMC10, GSTM4,
STMN1, TUBB4B, CLPTM1L, KRT17, SCD, TAGLN, TUBA1B, FSTL1, HIGD2A, NME1-NME2, PTMA, ACTG1, CDCA3, TSPO, RPS28, EDN2, LGALS3BP, DTYMK, DPP3, EI24, PGK1, CMTM3, TMEM160, CCDC167, NDUFAF8,
NDN, ADI1, UQCR10, TFDP1, HAPLN1, PDXK, C1orf53, CD81, CPA4, EIF4E2, NDRG3, ANAPC15, MRPL14, CXCL14, HSPB1, QPRT, TMED4, LOC112694756, SERPINH1, GPC1, ANAPC16, DEF8, MCM3, PHPT1, HSP90AB1,
DAG1, AKR7A2, NDUFB2, PRMT2, RBP1, CDK4, TYMS, CTSB, UBE2C, POTEF, PLOD1, FDXR, RNF103-CHMP3, RBFA, P4HA2, GINS2, NREP, NDUFS2, SMARCD1, UBE2D4, DMAC2, PEF1, OLFML3, PCLAF, NPC2,
CRTAP, CSK, TRMT112, COL4A2, FADS2, TK1, DHCR7, SERPING1, TBCB, TRAPPC1, CST3, ARPC1A, CD320, JTB, HCFC1, MYL2, FXYD6-FXYD2, USP5, CTSL, STEAP3, MXD3, ARL2, CENPX, TCF19, LRPAP1,
AP1S1, CNN3, GNPDA1, TMEM106C, MARCKSL1, PHGDH, CLDN4, RBM3, RTL8C, UQCC2, ARL4C, RPL22L1, COMMD4, CSDE1, LAPTM4B, SPG21, LDHA, TPI1, GM2A, RNF138, AHSA1, LSM2, DNAJA1, SNRNP25, CNPY4,
FASN, ECH1, MCRS1, TMEM109, SFTPA2, CENPM, LSM4, VPS51, TUBG1, UBB, FKBP1A, NHP2, DNAJC5, ANXA6, GPX1, RNF187, LHPP, RPL19, DHRS4, S100A9, CLMB, KIF20A, ARF5, LAGE3, SEPHS1,
URGCP-MRPS24, PAFAH1B3, LRIG1, FIS1, TCF25, COMMD9, RNPEP, DPYSL3, NAA38, HSPBP1, NUCKS1, ARPC1B, GNB1, C1orf198, SDR39U1, NCF2, BOP1, S100A2, CMBL, PCOLCE, MFAP5, OGFOD3, PEBP1, SLC27A5, RPL34,
UBAC1, YWHAQ, VDAC3, ANXA8L1, BEST1, NME4, PHF19, SARS2, DNAJB1, S100A4, MUSK, LSM7, ATOX1, TNNT1, DNPH1, TMEM37, TARBP2, PCIF1, POLD1, FHL2, C6orf15, C19orf33, HNRNPAB, LAMTOR4, PCLO,
CALR, AP1M2, AK5, VKORC1, MMP2, TBCD, POMGNT2, ACOD1, CLTA, NDUFB7, CHRAC1, ACOT7, KCNJ3, PIF1, NUTF2, TPGS2, TOMM22, OST4, SRMS, C12orf57, BMP4, CANT1, DYSF, SYTL3, WDR18,
MED16, PCYT2, POLR3H, HRAS, UBAP2L, GAMT, CAP1, HDLBP, PIGT, GNAS, ITGAE, DCXR, B4GAT1, MAGED1, COMMD7, CCDC102A, IGFBP5, RPL3, ANP32B, LAMP1, RTF2, PDIA6, GADD45B, MMACHC, MFAP2,
SVBP, CCT7, ASAH1, UCP2, VOPP1, CDIPT, RPLP0, ACKR3, MICOS13, RPS3, GAS6, MIMS2, CYB5A, DEPP1, KRT34, MRPS34, ALDH16A1, MMAB, XRCC6, CAPNS1, CALU, NEDD8, ZNF511, STK25, RPS14,
ERI3, HDHD5, AHNAK2, CBX1, SSNA1, MED24, MLST8, ITGA3, MAB21L4, VPS72, SSC4D, AURKB, CAPN2, DNAJC8, SIVA1, ARPC5, MRPL34, BCAT2, TOP2A, DDX17, UBE2I, CISD3, PFKL, LPCAT4, HSP90AA1,
CZIB, PLCXD1, RPLP1, BRD3OS, SNRPB, ILF3, TXNRD1, KHK, TIMCC, PARP1, FTH1, MTHFD1, SNUPN, NPM3, RPS11, AP2S1, SDC1, DCPS, DHCR24, C5orf46, TUBA1C, SLC25A6, PFDN1, NUDT15, SEMA7A,
METTL26, LMAN2, DTD1, TIMP3, ARL6IP1, LY6E, TACC3, UBC, CALM1, REXO2, RPS27L, DNLZ, SDHAF2, PARVA, SH3D19, NUDT14, NRM, MIEN1, GLB1, IMPDH1, TWF2, HYAL2, STMP1, POLR1A, TMSB15B,
UNC45A, FXYD5, SNRPC, EDIL3, HMGB3, ANXA11, RNASEH1, GNPTAB, TMED1, TLN1, PRDX3, CD99, PTGES2, PPT1, MAN1B1, FKBP1B, CHST14, NUDT8, PGM1, PRNP, RABGGTA, AMIGO2, YWHAE, IDH2, MVP,
FCGRT, GPS1, CALM2, SMIM29, GID8, CYB5R3, COL16A1, P3H4, PGP, MRPL41, SLC25A1, DBI, TRIM28, CCDC80, MCM7, YWHAH, TLE5, MPRIP, CENPF, KRT8, FAAP20, DENR, DDX54, SMARCA4, GRN,
NSD2, HNRNPD, TRAP1, TXN2, ZDHHC12, ANAPC11, LRRC20, RAB8A, DNMT1, NELFCD, CNFN, COX7A2, PARK7, SPPL2A, TMEM219, SPARC, C9orf78, FOLR2, ARHGEF39, NME2, PPP1CA, RAB43, INSIG1, WASHC5, CTSH,
APRT, WDR13, SMYD2, MED28, MBOAT7, IFITM2, CDA, MCM5, COL4A1, PCBP2, DHRS4L2, SLC29A1, MRPS27, RHOA, MELK, NPRL3, NEK6, IRAK1, ELAVL1, TCP11L1, ALKBH7, FUCA2, IDH1, ANAPC5, IPO4,
TMEM97, IFITM3, PPM1F, MRPL54, MAT2A, SOD1, RAN, SRPX, AKT2, CBX5, PDZD2, NEIL2, NDUFV1, MVB12A, SUGCT, EIF3F, FOXS1, MRPS7, TNS3, NEURL1B, HIRIP3, THOC6, EBPL, KAT8, DDX3X,
PDPN, CBX2, CCT3, LAMA5, FDFT1, NIPSNAP1, CCL26, LAMTOR2, KCNMA1, FTL, FOXP1, F2R, NCAPD2, RANBP1, RCAN3, BCL7C, PARD6G, UXT, CETN2, UNG, GNAI2, MYH9, THY1, NDUFS6, IDH3G,
STARD7, TMED3, HDGF, DYNLRB1, TOP1MT, UFC1, CHCHD5, MRPL48, TECR, FRMD5, RTN3, PPDPF, RNASE3, PODXL, SDC2, GSTK1, NIN, BABAM2, GPNMB, APLP1, MORF4L1, PMF1-BGLAP, GALK1, MVD, MCM6,
TRIM16, DDX41, CDK2AP1, MAPKAP1, RTL8A, DCBLD1, CDKN2C, KAT2A, CPSF1, C1QTNF2, COA3, GAS2L1, COPS7A, LYRM4, IFT22, NAP1L1, PARVB, ADAMTS12, CDC42, RPS4X, MSRB1, TMEM256, ANXA2, ATP6V0C, MMP9,
PDIA4, TMED9, SNX17, MRPL11, RAB34, CA12, EPHB6, SLC20A2, PCYOX1, MARVELD1, COMTD1, CAV1, LRRC8A, ST13, BRAT1, CAPZA1, DBNL, SMYD5, TNNI3, EIF2AK1, WDR6, RPSA, SHISA5, PRELID1, RTN4R,
FOXM1, FAM50A, MGAT4B, GTSE1, BRK1, SAC3D1, ECHS1, GPC4, KDM1A, SP8, MOB3B, POLR2F, CS, KEAP1, COX7C, CTSA, SLC25A26, RAD54L, CSE1L, DPYSL2, TOR2A, SNX12, TGM1, POFUT1, INTS1,
TKFC, PPP2R1A, YPEL1, RPS17, TGFB1I1, NADSYN1, KRTAP2-3, MPDU1, ATP6AP1, APMAP, TSR3, TXNDC5, CCDC22, MRPL20, COPS9, NOL3, RSU1, MRPL12, CPNE2, PFKM, CCNG1, ICMT, LAMTOR5, DNAJC9, CYFIP2,
DNAAF5, SET, CHID1, ARF3, ANO2, NCKIPSD, CKAP4, CCNE1, RNPS1, MYL9, C8orf82, MRPS26, ATP6V0E2, UQCR11, KLK6, UBE2Z, MESD, HSPE1, NUCB1, BNIP3L, B4GALNT4, DDB2, RPS10, NDUFA7, FSD1,
TMEM53, ATRX, CARHSP1, SREBF2, CERCAM, CHST12, TIMELESS, KIF3C, HENMT1, TNNT2, JMJD8, UBE2V1, CNPY3, IMPA2, COPRS, AIG1, RHOF, PLCD1, CYTH3, RPN1, MICALL1, ING5, VGLL4, PRXL2B, AURKA,
ABCC5, HJURP, PPIE, SAV1, MAGED2, ANP32A, NEFL, MRGBP, COX8A, DCTPP1, GSTZ1, PSRC1, MZT2B, CIAO1, WNT5B, ANP32E, CALB2, RASSF4, PRAG1, UBE2L3, UBL4A, PIMREG, HAPLN3, SCARA3, MSMO1,
KIF4A, NONO, EIF5AL1, SLC12A7, COL1A1, MRPS18B, EDARADD, NAGA, EEF1D, LUC7L, TRMT2A, LAMTOR1, PPIA, AEBP1, FUS, ANKRD39, RAP2B, TUBA1A, EEF2, SZRD1, EXOC3, ARLN, GNA12, TPD52, UBA1,
RPS16, LTBP3, HRCT1, RPL23, THOP1, LRIG3, HACL2, SERBP1, KRT33B, RIPOR2, MRPL43, PMPCA, FIBCD1, POLD2, LCK, BAX, TUFM, TXNL4A, KNSTRN, PIKFYVE, PPP1CC, PIGW, DECR2, VDAC1, AP1M1,
CNN2, P3H3, SMIM7, CCDC3, MYO19, CBX3, DGCR8, SERTAD4, RABAC1, RPS10-NUDT3, HSD11B1L, RPL11, OAT, L1CAM, UGP2, GPX8, MRPL23, NELFB, GALNS, HNRNPA1, GDE1, MYBL2, GTF3C6, VARS2, NDUFA9,
CUEDC1, ZDHHC4, TRMU, CDC20, NME3, ITM2C, RGS19, PGAM4, SCO2, SCRIB, CALM3, SAPCD2, PRPF19, CTDSPL, MAP4K2, NFE2L1, SLC33A2, ACO2, METRN, PTBP1, MANBA, SPTB, SLC48A1, EPDR1, KLC4,
VPS16, MRPL30, RPS23, P4HB, NIPSNAP2, TBC1D14, TEDC2, PINK1, PTOV1, STRA6, SUPT16H, GSN, SOAT2, FPGS, RAB26, TUBB4A, HEXA, VMA22, MAP3K6, SPG7, EMB, LUC7L3, PSMD3, HDDC2, EVL,
PIDD1, CTPS1, LMF2, CENPA, LRP10, MSL3, NCAPH2, TMEM120A, CUL7, NUDT16L1, HNRNPA3, HMGN2, DGCR6L, TAF11, EEF1A1, HINT1, CDC25B, ADD1, PNKD, RNF26, YDJC, AURKAIP1, VAMP8, SUGP2, CAMK2N1,
PKN1, SSRP1, SERPINE1, TPGS1, MVK, GLO1, RARRES2, LRRN1, TRAF7, PPM1M, MKI67, MROH1, CCNB2, KPNB1, GTPBP3, CLNS1A, FAM114A1, IPO9, SND1, GUK1, SERPINB6, PLPP2, ALDH7A1, SACK1H, POLR3K,
SYTL1, LMNB1, PBK, ARL2BP, NUDT2, USB1, MTG1, POLR2J, ERP29, USF2, KHDRBS1, PSORS1C1, SLPI, TIMP2, HNRNPR, MMP24, ESPL1, VCP, AP2A1, F12, AHCY, CBR1, CTSC, CTXN1, HADHA,
CTBP1, DCTN2, SPAG7, LYPD6, STX10, DHX9, KRT15, APOL1, FANCA, MPST, AP3M1, MPHOSPH9, PKM, MTHFD2, RNASEH2C, MAGI1, HCFC1R1, PTMS, POLR2L, MKNK2, CDH13, SEPTIN11, KPTN, SLC29A4, COX6B1,
EIF2S3, TACR1, THAP11, SNN, PPP1R14B, BACE2, CCDC107, TBC1D25, RABL6, PARP2, FBXO2, MBTPS1, ALDH3A2, RAB11FIP1, ABCF1, GOT2, KDELR3, BNC2, SPRYD4, RPL15, CD9, FZD2, RAB11FIP4, PRR11, MGST1,
AMPH, SRRT, SEPTIN2, PUF60, POP5, COL18A1, SLC35B2, COMMD1, GUCD1, METTL9, ANXA10, COX5B, UNKL, TMED10, NPM1, ATL3, VSIG10, PBRM1, TUBB6, TBC1D9B, SUV39H1, RPL30, GTPBP6, CIZ1, S100A11,
EIF4EBP2, FBLN1, ATP5MC2, EIF2AK2, CSTB, PEPD, MTHFD2L, CYBC1, GALNT17, ERGIC3, TSEN34, MYORG, MRPS14, RPL32, POLE4, ASIC1, MICOS10, TIPE1, EIF4EBP1, SKI, CCDC34, BRICD5, NINJ1, KNOP1, BLOC1S6,
FUCA1, CAPZB, ROMO1, FKBP1C, TMEM9, TUSC1, SUMF2, PTPN18, HAUS4, AQP11, RPS13, UQCRQ, SDC3, SLC2A11, EIF3B, CAMK2G, ITPA, RHOBTB3, MICU1, CNDP2, ABHD14A, TFRC, LINC02762, UBE2E3, PTPRA,
SOX12, COMMD6, MBOAT2, TENM2, CACFD1, ASPSCR1, CD151, NUBP2, NNMT, SAFB, DYNLL1, CENPN, SDHC, ARMC6, PPIL2, RAD9A, CALD1, GNB5, HSPD1, CDKN1C, PXMP4, ZBTB45, STARD8, NES, KIF2C,
SOX9, PRPF31, KANK2, AP2M1, MAGED4B, TTC38, MN1, ATP5MG, ZC3HAV1, DCHS2, AFMID, BANF1, AP4M1, IFI30, RAB15, THEM6, REPS1, ACO1, EXT2, EFNA4, GXYLT2, PPIC, KLHDC3, CTNNBIP1, PWWP3A,
VAMP3, FANCD2, SLC38A2, RPLP2, U2AF2, PTP4A3, FKBP4, FAM171A1, CDK5, B3GAT3, TRIP13, TBC1D5, SLC2A4RG, CCNQ, PDIA3, PXMP2, TRPM2, INTS14, GNG4, GNG5, THRA, WWOX, COQ8A, RPUSD1, TPST2,
LCTL, SRSF5, HDGFL2, RPS19, ARPP19, XPO1, TGFBI, IRS1, MCF2L, RPL5, HAUS8, CCL3L1, EIF4B, SEPTIN3, PROCR, KDELR1, WFS1, ALPL, SPATA20, BCKDK, SARDH, CMTM7, LPCAT3, TMEM98, RHOBTB1,
ID3, TAX1BP3, PNPLA6, DUS2, ALDH1B1, SLC12A9, NDE1, ZNF428, SRP14, TMPO, LMBR1, RPL41, VTI1B, SCGB1D1, TSPAN31, USP22, PON2, IGSF3, ANTXR1, TIMM13, FUOM, GLMP, DAZAP1, DCTD, GNS,
ENOSF1, MPHOSPH6, OS9, DIPK1B, SNX21, KRT14, G3BP1, TSPAN5, SPIDR, SRSF6, AMZ2, KXD1, C1QL1, SRSF9, PRPF8, MMS19, SAFB2, COLGALT1, DDOST, TTLL12, NADK, MCUR1, SLC44A1, TAGLN2, AGTRAP,
PBXIP1, KIAA2013, SLC39A10, TRRAP, PRR5L, LTBR, SS18, VEGFB, SNRPN, PMM1, KISS1, LRRC45, SUN2, EFR3B, RABIF, ITGB1BP1, SLC25A10, RPL31, FBXW2, WBP1L, SELENON, MAPK12, RCAN2, GADD45GIP1, MAP4K4,
IER3IP1, ABLIM1, PNKP, METTL4, S100A10, CENPH, TIMM17B, P3H1, RPL13A, BIN1, DYNLL2, USP7, PEMT, ZCCHC3, QTGAL, LZTS1, RPL18A, FAM174C, NDUFA10, PCDHB5, SSBP4, ZNF90, ZNF618, RAVER1, PPP4C,
TMEM25, NT5C3B, ATP6V1E1, DOLPP1, RPS8, PPIL1, COTL1, UBL7, CTSD, HINT3, ECI2, CLEC11A, TBC1D2, HERC2, NDUFB10, CDCA8, DHX38, MUC1, BUB1B, TM9SF4, CTDNEP1, BCAP31, MTPN, HDAC1, DDRGK1,
NEK7, PLCE1, RNF213, WFDC3, AVEN, SLC40A1, LRTOMT, BCL2L1, NANOS1, ASCC1, PRSS2, C1QTNF12, NBDY, VPS35, MYDGF, LAMC2, GPC6, TGFB2, NME6, FXN, NAA40, RCCD1, RPS21, SNTA1, TKT,
CCNJL, C16orf95, DUSP9, TUBGCP3, INPP5D, LDLRAD4, MZT2A, CHMP7, TCFL5, RUNX2, SNAPIN, MIB2, RNFT2, TOR1B, PIP4K2B, MINDY4, RPS20, BCL2L11, RAD21, VPS35L, FAAP24, SH3BP5, STK11IP, MAP3K4, SLC29A3,
COPG1, RPL23A, NSDHL, ACTR5, ATP5MF, CLPB, VPS28, METTL1, GTF2H5, SALL2, ZBED11, EPN1, RBBP4, PLP2, VASH1, PLK2, HSDL1, UNC119, COX6C, SDK1, TK2, PDK2, STAU1, TMEM80, NPLOC4,
KATNB1, SHMT1, TOP2B, QSER1, UBE2L6, MUC3B, NR2F6, EXOC4, RAB7A, MPG, ADA, CORO1B, STX2, CCNF, IGF1R, DEK, GMDS, RASSF2, SYNJ2BP, MYCBP, PLEKHG4B, YIF1B, FECH, RBM12, RPS5,
ERV3-1, SPSB3, THG1L, FNDC10, ZNF32, IBA57, SEMA4D, ADD3, ZDHHC16, CYB561A3, BRI3BP, PHETA1, DAAM2, PGRMC2, EIF3C, DOCK2, IL11RA, FEN1, DUS3L, LAMA1, FAABTP, ANXA7, ACLY, MAP1B, ACTN1,
NOMO2, FAM20B, NDST1, ATP5PF, ENHO, UQCRC1, PRKAR2A, BDH1, PSMD13, NDUFS7, NMU, MVB12B, POLR2E, TBC1D4, TUBB2B, MAP4, WIPI2, RPAP1, C19orf12, RABEP2, TPST1, SLC2A1, TSPAN17, YLPM1, MRPS11,
COG4, STIP1, PPP4R1, SLC35A4, SREBF1, TTF2, NCALD, RPL14, SGCB, CCDC12, C22orf39, SCHIP1, ATAD3A, SCARB2, SEC13, B9D2, SMPDL3B, PNMA6A, THBS1, HMGN3, HMX2, HEXD, MANSC1, TMEM248, RAB40C,
HNRNPDL, IGFBP7, XXYLT1, WNT11, BIRC7, TMEM141, AP1B1, NT5DC2, CASP3, HMGB1, PLSCR3, GPX3, GRB2, YWHAZ, ZNF185, RIMS3, MGMT, ARHGAP29, GATB, ING4, CCND1, LIMS1, PLPP4, SPAG5, ZCCHC24,
ENO1, PXDN, ALDOC, DHX35, POFUT4, CNNM3, LOXL4, PRKCSH, CYB561D2, MYADM, NF2, MCRIP1, FAM20C, PACSIN3, MAPRE1, NFIB, EHD2, RHNO1, SYNGR2, CINP, TMEM250, AIF1L, VAMP1, BRMS1L, CMPK1,
SOCS1, EZR, LAMC3, RFC5, RTF1, RGMA, TARBP1, CLPP, AKIP1, UHMK1, EHMT2, EBI3, ADIPOR2, KIF20B, IGFBP4, EPHX2, SLBP, NABP2, SMC1A, LANCL1, EFNB3, ALG14, DEXI, SERGEF, EDEM2,
HNRNPM, SLC27A4, TAF6, NKAPD1, NBEAL2, SLC35D2, DPEP3, NOMO1, SLC12A5, SRRD, CDCA4, USP14, ERO1A, SDF2, ARPC4-TTLL3, SCX, HEXIM1, PCSK7, CRLF1, PRKD2, CPPED1, LCMT1, ERBB2, TAC4, RPL39,
TGFB1, JAM3, MPND, XRN2, SEM1, MGST3, CENPV, USP25, TSLIG3B, TSPAN6, IPO5, DDB1, ELMO3
